Organism: Mus musculus
Source: Enrichr library HDSigDB Mouse 2021
Set type: gene signatures collected for Huntington's disease research
Resource: https://www.hdinhd.org/

Genes (1260):
Get3 Rps6 Wfs1 Vcpkmt Cish Pgam1 Wdsub1 Ciart Nop53 Lonrf3 Junb Vwa1 Hps3 Lmna Jak2 Anxa2 Asns Plaur Lpin1 Tsku Bbof1 Scyl2 Klc4 Rap1b Slc41a3
Prkd2 Coq9 Cox6a1 Adgra2 Rnf217 Agpat4 Gpat3 Arhgdig Prune2 Wwtr1 Atg2b Mdm2 Ubb Vps18 Eno1b Pard6a Lamp1 Rpl37a Sptbn4 Nenf Nectin2 Gapdhrt2 Gdf15 Psmb5 Mea1
Stx11 Zfand2a Ticam1 C3 Akap3 Syn1 Bri3 Immp2l Nfe2l1 Dedd2 Rnf146 Srp72 Slc1a7 Vti1b Usp30 Gtf2e2 Aplp1 Eef1a1 Slc35f3 Bsdc1 Pik3cb Dlg4 Dusp10 Arl13b Thyn1
Pi4k2a Ecel1 Anxa5 Csrnp1 Calcoco1 Nampt Serinc3 Lpin2 Atg12 Efcc1 Mpp2 Nop14 Mafk Cd63 Ercc1 Ppfia3 Cttn Thra Naga Tcp11l2 Ghitm Cldn23 Higd1a Wnt11 Plbd2
Med17 Hgsnat Bend6 L1cam Ffar4 S100a10 Lrrfip2 Prkcz Ctsd Rps24 Vash1 Dnajc5 Hexb Cd274 Trim16 Fetub Pgm1 Zcchc9 Armcx1 Otog Tnfaip2 Gadd45g Hbp1 Rbp4 Dhx38
Rpl3 Wdr1 Mcub Rorc Etnk2 Psmb6 Pef1 Hilpda Cited2 Dnm2 Ace P4ha2 Wdr54 Mst1r Klhl24 Mrpl38 Syt11 Ptgir Igfbp6 Lrp10 Mmp11 Ascc3 Pik3ip1 Hk2 Lipa
Gap43 Sgms2 Atg14 Scn1b Rhou Guca1a Abcc1 Mrpl35 Glipr2 Kif21b Eef1g Cep170b Ilk Tpm1 Wwp2 Vps11 Rgs7 Tmem161a Ciao2b Pygl Vcl Egln3 Ormdl3 Plppr4 Eml2
Pkp2 Selenbp1 Plk3 Dusp14 Akr1a1 Masp1 Leprotl1 Ago4 Ppp1r13l Tmod1 Hsd17b10 Ehd1 Cald1 Sh2d3c Dnajb1 Gaa Gpatch2l Rhbdd1 Pdcd6 Adm Tnfrsf9 Dctn2 Tmem151a Mtln Rpl37rt
Tnip1 Tagln2 Oxa1l Ywhag Nat9 Ttc39c Oser1 Rab27a Serinc2 Rpl38 Nfkbia Xpnpep1 Abcc6 Ifrd1 Otop1 Rps7 Cdsn Renbp Kctd6 Ctsb Dennd5a Cimap2 Stx6 Tanc1 Ero1a
Stmn4 Eef1b2 Slc25a39 Cyth1 Pnrc1 Atp6v0c Tpp1 Fdft1 Ccni Prmt2 Pfkl Rnd1 Sil1 Kdelr3 Mif Sncb Myl12b Prom1 Ifnar2 Hey2 Mien1 Grina Cebpd Rsad2 Gng4
Srxn1 Tmbim1 Sncg Nrde2 Hax1 Phlda1 Gns Stard5 Serpine1 Rnf11 Map3k14 Washc4 Ndel1 Ark2c Hsp90ab1 Nmt2 Cdkn2a Bnip3l Higd2a Trim46 Gstp1 Rps6ka3 Ccrl2 Ppp2r5b Adat2
Polr1c Dusp4 Plp2 Stk38l Taf8 Vps37c Zc3h10 Crim1 Slc7a3 Bcar1 Plpp5 Plekho1 Sel1l3 Prnd Nes Cd40 Rps21 Acot1 Pgp Evi5l Ift52 Rasl11a Wsb1 Prkcsh Hspa2
Pla2g2e Fxyd6 Pik3r4 Gab2 Slc12a4 Lcor Maml2 Dbn1 Mapk8ip3 Rack1 Mapre3 Carhsp1 Nfkbib Acsbg1 Mapk8ip1 Sema6a Eapp S100a11 Smim14 Igfbp2 Cacnb1 Rnf126 Hikeshi Pdzk1ip1 Tollip
Galnt15 Pnpla8 Crlf2 Brsk2 Pdcl3 Atp2b4 Stam Rplp1rt Cercam Pkm Hspa8 Kdm2a Aldh1l2 Itgb2l Gys1 Myh9 Lemd2 Prkar1a Ttc5 Rhbdl3 Lif Pard3 Chchd6 Cox5b Pdcd4
Sdc3 Psap Rps27a Rpl21 Diras1 Nfyb Cnppd1 Ppard Tppp3 Rps15 Ctsa Lhfpl2 Cdr2l Amz2 Syf2 Entpd5 Slc37a4 P4hb Bckdha Hpse Per1 Zfyve26 Fmc1 Tax1bp1 Man2b2
Kdm7a Zwint Rplp0 Slc2a1 Rpl7a Trpv2 Pmm1 Lgals1 Got1 Bola2 Tacc2 Abraxas2 Plekha2 Dusp3 Bahd1 Morn4 Mamdc2 Bhlhe40 Atf3 Mettl27 Rplp2-ps1 Kdm4a Uqcrq Eef2 Klf5
Wipi2 Rps9 Rtf2 Mvp Selenok Sertad1 Syngr3 Rps26 Fam162a Frmd6 Spty2d1 Ets2 Nacad Ensa Rims3 Cdc42ep1 Ubald1 Mapk4 Mrpl23 Khnyn Tmem63c Rpl17 Astn2 Gtpbp2 Mri1
Pink1 Osbpl2 Rpl10a Kdm3a Ptprs Rpl26 Prdm10 Ccdc184 Samd11 Crmp1 Rps12 Ypel5 Helz2 Arhgdib Rps18 Jun Rps29 Dgkh Serpinf1 Ergic3 Rnh1 Rps19 Rpl13 Nol3 Ubtd1
Snhg16 Slc16a3 Wsb2 Rpl18a Saraf Brsk1 Eif3d Ptprf Irgq Zswim4 Tmem43 Rps6kl1 Clk1 Slc7a5 Plcl1 Yif1b Cxcl3 Dnajb2 P4ha1 Whamm Ppp1r15a Rbms2 Abhd4 Rpl36 Eaf1
Cox4i1 Psma6 Rpl6 Bbc3 Fstl3 Prelid1 Cd151 Clk3 Tm9sf4 Cdhr1 Rpl36a Rrp7a Narf Cdkn1a Septin5 Snhg6 Wbp2 Rps14 Cnn2 Brd4 Afg2b Agl Atp6v1h Fam50a Erich1
Rab2b Eif3c Mrpl24 Ric8a Tmsb10 Lsm10 Hcn1 Nsa2 Iqcb1 Ptges Atp6v1b2 Rpl9 Crabp1 Igf2bp2 Tmem219 Crebrf Trim47 Triap1 Cryz Sult4a1 Fam149a Acsl1 Gnpnat1 Ablim2 Traf3ip3
Tenm4 Usp22 Rnf19a Slc38a7 Cd82 Paqr3 Ube2h Eci3 Nfkb2 Ccl5 Vmp1 Tusc3 Tfe3 Usp11 Irak2 Scpep1 Cpe Ctsz Pdcd2l Fez2 Rps20 Hsd3b7 Aldoa Ptpn23 Tnfaip3
Sgcb Unc5b Rabggta Syt4 Dnal4 Snhg8 Lsp1 Spns1 Gnptg Psmd8 Tmem53 Kat5 Myl6 Gem Tbl2 Rhov Cds2 Plcd3 Il34 Dgat2 Lmbrd1 Rpl12 Pafah1b3 Btg3 Crhbp
Jade3 Rps4x Sidt2 Mcrip1 Plek2 Kdm4b Stbd1 Nupr1 Plat Por Ttc12 Prph Hs1bp3 Acot10 Cdh24 Chac1 Clcn5 Nedd8 Gdap1l1 Nfil3 Abcc5 Smarca2 Nid1 Cstb Zyx
Vgf Glrx Ksr1 Mtmr7 Ppp1r3f Wwox Nin Adm2 Odr4 Serf2 Trib3 Psen1 Id1 Cndp2 Ncoa3 Itga2 Atp8b2 Fam171a1 Shisa5 Ndufb8 Tubb6 Atg9a Clba1 Gpr19 Rem2
Fam219a Endog Amhr2 Ube2g2 Naxe Capn2 Cxcl10 Bax Clcn3 Mmp19 Vasp Rpl31 Ankrd37 Fyn Blvrb Hsbp1 Pttg1ip Acadvl Ddah2 Ift122 Mkrn1 Pycr1 Apbb3 Klf9 Ptprt
Tgif1 Exoc3l2 Cela1 Isg20 Rhbdf2 Srebf2 Ube2e2 Snapc2 Ring1 A4galt Herpud1 Sec61a2 Myo7a Hmgcl Mn1 Ampd3 Rpl23 Elob Ubald2 Micu1 Rnf208 Avpi1 Pla2g12a Bsg Lrrc8a
Plekhb2 Tmc7 Prelid2 Daam1 Msn Foxo3 Amotl2 Pparg Arhgap12 Apba3 Ufsp2 Coxfa4l2 Mgarp Extl1 Tesc Rps13 Agap1 Slc15a4 Trit1 Acbd6 Mrrf Ptpn21 Egln1 Gng3 Jmjd6
Erf Cox7a2l Pdlim7 Eif3h Plin2 Rps27 Tbc1d20 Bex3 Rmc1 Rpl24 Mocs2 Bscl2 Rpl4 Dnajc16 Rpl22 Abhd18 Smyd3 Tmem71 Armh4 Eno2 Ppm1h Entpd3 Cfl2 Adgrg1 Spire1
Rps15a Gramd1b Meak7 Usf1 Bmp2k Ndrg4 Gadd45a Ppm1a Cfl1 Gstm2 Relb Rps3 Nfu1 Ttyh2 Galk1 Ppp1r3c Kansl3 Zyg11b Fam171a2 Pgk1 Sin3b Pold4 Ak4 Insig2 Timp3
Spidr Pvr Rnf14 Tbx1 Trim66 Med15 Tbc1d25 Tspan15 Rras Ppp2r1a Hagh Il6st Upp1 Pdk1 Lix1l Rit1 Ciapin1 Mims2 Anxa4 Dusp8 Bahcc1 Flnc Cfap36 Atp6v1f Slc41a2
Nsg2 Cox8a Kbtbd11 Slc25a33 Nub1 Cwc27 Sap30 Triobp Ndufv1 Lgals3 Atp6v1d Akr1b7 Plekhg1 Rps11 Zscan2 Ruvbl2 Scg2 Stat6 Adora2a Pou6f2 Actb Mrgprf Coq8b Csrp2 Mcam
Kif3c Zfas1 Pcsk1n Ccng2 Mideas Rnmt Mr1 Rps5 Use1 Tmem150a Dmtn Mmp9 Actg1 Pip4p1 Rassf1 Znhit2 Cd74 Lgals8 St3gal1 Atf4 Rbpms Usp39 Erbb3 Dysf Panx1
Uba52 Ints12 Tomm6 Tspan31 Mxd4 Ulk1 Rcan1 Eif4ebp1 Itgb5 Zfand5 Tnnc1 Ccn1 Arhgef10l Dbndd1 Fcf1 Jund Soat1 Atg101 Fntb Ephx1 Naa80 Mthfd1l Map1lc3a Ss18l2 Sh3bgrl3
Top1mt Trio Phf10 Osgin1 Arhgef2 Gzf1 Zfp36 Lck Gpr137b Rpl28 Tom1 Fam114a2 Kmt2e Mxi1 Map4 Pdpr Arid5a Rnf157 Timp2 Fam107b Uap1l1 Tpm4 Clic1 Cyp4b1 Rps23
Niban1 Arfgap3 Lgi1 Hk1 B4galnt1 Shmt2 Vat1 Hdac5 Gpx4 Taldo1 Nmt1 Atg13 Ap2a2 Bcat1 Cyfip2 Reep2 Hid1 Atp2a3 Spryd3 Hspa5 Stc2 Sat1 Pfkp Rabac1 Hddc2
Aig1 Kdm5b Map6d1 Acbd4 Klf6 Rpl19 Jph3 Ascc2 Sirt2 Fosl2 Tpi1 Maff Grhl2 Rab11fip5 Epm2a Ypel2 Itpk1 Map2k1 Isg15 Spred3 Dcun1d3 Lamc2 Fth1 Dyrk1b Atp6v1g1
Nmrk1 Sqstm1 Cnnm4 Nif3l1 Btg2 Fam53c Amdhd2 Stom Wars2 Aldoc Th Capns1 Plin3 Fau Psph Mnt Cd81 Cox6a2 Esd Arhgef18 Ypel3 Wdfy1 Rab39b Syngr1 Bex1
Ufl1 Ankzf1 Scnm1 Map1lc3b Flnb Txnrd1 Ostf1 Mfge8 Mettl15 Sbf1 Pam Rpl36al Creld1 Fads3 Ache Bco1 Epha1 Pld3 Ndufv3 Abtb1 Grhpr Klc3 Dnajb12 Gga2 Chka
Dhps Kdm6b Sybu Med31 Rela Josd2 Pgm2 Cln8 Hyou1 Slit1 Liph Igsf23 Tnfrsf12a Dusp16 Rin1 Lyrm1 Tox4 Rcn3 Sel1l Nrip2 Sys1 Akap6 Slc6a9 Basp1 Spata2
Casp6 Nyap1 Sod1 Litaf Rpl32 Sstr2 Slc27a1 Map2k7 Avil Rhobtb1 Ndrg1 Eef1a2 Ripor1 Arl2 Sgpl1 Rpp38 Rpl34 Fdx2 Atxn2l Rpl11 Alkbh5 Pcgf5 Rhoq Slc2a3 Dusp1
Rp9 Prr9 Tmem192 Lins1 Zbtb21 Smim3 Dhrs7 Commd7 Manbal Vegfa Sema6b Spg21 Cacng3 Ppme1 Chadl Chchd10 Akap8l Capn10 Nsfl1c Ppp1r3b Dusp5 Emp3 Nrip1 Rph3al Sdf4
Clstn3 Uckl1 Mical2 Hspb8 Spred2 Cry2 Rps28 Ddit4 Acss2 Rbpj Taf7l2 Pex11g Stx18 Tpd52 Pyroxd1 Phgdh Ubap1 Angptl6 Flot1 Rpl8 Zbtb7b Irf5 Nfe2l2 Selenow Fbxw9
Runx2 Btg1 Tubb2b Bcl2l1 Numbl Ptgr1 Psen2 Plekhm2 Notch3 Slc25a1 Rpl35rt P2rx4 Atf6 Arhgap33 Clu Rps10 Ddit3 Tspyl1 H2ac19 Msmo1 Thsd7a Sh3bp2 Prnp Cox7a1 Ift172
Snx9 Npc1 Vma22 Dipk2a Rpsa Sct Stac2 Prkg2 Islr Myh7b Cyb5r3 Cat Plod3 Nectin4 Mrps14 Ier5l Cebpb Eef2k Rftn1 Eipr1 Anxa7 Rpl22l1 Stk40 Epb41l3 Plod2
Rsph1 Mroh1 Tubb2a Bcas3 Cox4i2 Samtor Card19 Bhlhe41 Lama4 Ablim3 Aff1 Npc2 Rpl15 Dync1li2 Derl1 Snhg7 Aqp3 Grn Gabarapl1 Fam171b Atp6v0d1 Nipal3 Dach2 Rraga Phc1
Bdkrb2 Ecm1 Gpr85 Stmn2 Tcea1 Sh2d6 Cmip Nkain1 Trmt1 Mphosph6 Ppp1r13b Gabarap Mib2 Rpl18 Csrp1 Slc3a2 Dhcr7 Hspa9 Them4 Tpt1 Kctd13 Marchf9 Bnip3 Fos Padi3
Porcn Cystm1 Ldha Ptprn Gak Cyb5r2 Tgfb1i1 Coro2a Tex264 Mxra8 Rpl7 Ndrg2 Neu1 Trappc6a Rnf185 Rps2 Lonp1 Bnip1 Ssh1 Pex14 Hmox1 Rps16 Lrp5 Ankrd13d Fmo1
Vps37b Cyb5r1 Fbxo25 Slc7a11 Stx3 Stard3nl Chmp2a Kif3a Ubxn1 Tmub1 Naxd Tcf25 Aprt Greb1 Naglu Slamf9 Ube2o Papss1 Scg5 Ppp2r5a Ndufaf7 Btf3 Tmem198 Rrad Rabgap1l
Hcfc1r1 Rlf Rhoc Rpl5 Sra1 Cope Ndufa1 Fars2 Micu2 Nudt18 Pdxp Prr13 Otud3 Bbs7 Ing2 Ppm1j Napb Riok3 Fbxo42 Madd Syt5 Oit3 Lss Rasa4 Drap1
Rpl13a Aldh18a1 Fa2h Slc4a11 Sema4g Synj2 Ier3 Zfp36l2 Myadm Cdc40

Gene set: Genes Up-Regulated In Neuro2a Htt72Q-i Vs Htt25Q-ni PMID28743452
Study: PMID:28743452
